Set: Genes Down-Regulated In Mural Cells Of zQ175DN Vs WT PMID32681824
Species: Mus musculus
Database: Enrichr library HDSigDB Mouse 2021
Study: PMID:32681824
Set type: gene signatures collected for Huntington's disease research
Resource: https://www.hdinhd.org/

Genes (111):
- Abcf1 (ATP-binding cassette, sub-family F member 1)
- Adap2 (ArfGAP with dual PH domains 2)
- Angptl2 (angiopoietin-like 2)
- Ankrd17 (ankyrin repeat domain 17)
- Arhgap29 (Rho GTPase activating protein 29)
- Arhgap31 (Rho GTPase activating protein 31)
- Arhgef11 (Rho guanine nucleotide exchange factor 11)
- Arhgef12 (Rho guanine nucleotide exchange factor 12)
- Arid1a (AT-rich interaction domain 1A)
- Atf7ip (activating transcription factor 7 interacting protein)
- Atg4b (autophagy related 4B, cysteine peptidase)
- Atp2a2 (ATPase, Ca++ transporting, cardiac muscle, slow twitch 2)
- Atp2b2 (ATPase, Ca++ transporting, plasma membrane 2)
- Atp6v0b (ATPase, H+ transporting, lysosomal V0 subunit B)
- Bex1 (brain expressed X-linked 1)
- Bicc1 (BicC family RNA binding protein 1)
- Braf (B-Raf proto-oncogene, serine/threonine kinase)
- Cald1 (caldesmon 1)
- Camsap2 (calmodulin regulated spectrin-associated protein family, member 2)
- Carmil1 (capping protein regulator and myosin 1 linker 1)
- Ccdc141 (coiled-coil domain containing 141)
- Celf1 (CUGBP, Elav-like family member 1)
- Cep350 (centrosomal protein 350)
- Chordc1 (cysteine and histidine rich domain containing 1)
- Ckb (creatine kinase, brain)
- Cntn5 (contactin 5)
- Cp (ceruloplasmin)
- Crebbp (CREB binding protein)
- Crip2 (cysteine rich protein 2)
- Crlf3 (cytokine receptor-like factor 3)
- Csnk1d (casein kinase 1, delta)
- Cspg4 (chondroitin sulfate proteoglycan 4)
- Cst3 (cystatin C)
- Daam2 (dishevelled associated activator of morphogenesis 2)
- Dach1 (dachshund family transcription factor 1)
- Dcbld1 (discoidin, CUB and LCCL domain containing 1)
- Ddx5 (DEAD box helicase 5)
- Dst (dystonin)
- Eif1 (eukaryotic translation initiation factor 1)
- Eif4a2 (eukaryotic translation initiation factor 4A2)
- Fam107b (family with sequence similarity 107, member B)
- Fam110b (family with sequence similarity 110, member B)
- Gapvd1 (GTPase activating protein and VPS9 domains 1)
- Glrx3 (glutaredoxin 3)
- Glud1 (glutamate dehydrogenase 1)
- Gpcpd1 (glycerophosphocholine phosphodiesterase 1)
- Gpr158 (G protein-coupled receptor 158)
- Gpr88 (G-protein coupled receptor 88)
- Gria2 (glutamate receptor, ionotropic, AMPA2 (alpha 2))
- Grm7 (glutamate receptor, metabotropic 7)
- Hlf (HLF transcription factor, PAR bZIP family)
- Insr (insulin receptor)
- Itch (itchy, E3 ubiquitin protein ligase)
- Itm2b (integral membrane protein 2B)
- Itm2c (integral membrane protein 2C)
- Kansl1 (KAT8 regulatory NSL complex subunit 1)
- Kansl1l (KAT8 regulatory NSL complex subunit 1-like)
- Kat2b (K(lysine) acetyltransferase 2B)
- Kat6b (K(lysine) acetyltransferase 6B)
- Kctd1 (potassium channel tetramerisation domain containing 1)
- Lamc1 (laminin, gamma 1)
- Lmo7 (LIM domain only 7)
- Maml2 (mastermind like transcriptional coactivator 2)
- Mapk1 (mitogen-activated protein kinase 1)
- Mast4 (microtubule associated serine/threonine kinase family member 4)
- Mat2a (methionine adenosyltransferase 2A)
- Mcam (melanoma cell adhesion molecule)
- Myo6 (myosin VI)
- Ncoa1 (nuclear receptor coactivator 1)
- Pard3b (par-3 family cell polarity regulator beta)
- Pde10a (phosphodiesterase 10A)
- Pde7b (phosphodiesterase 7B)
- Pde8b (phosphodiesterase 8B)
- Pdzd2 (PDZ domain containing 2)
- Penk (preproenkephalin)
- Pid1 (phosphotyrosine interaction domain containing 1)
- Plce1 (phospholipase C, epsilon 1)
- Plekhg3 (pleckstrin homology and RhoGEF domain containing G3)
- Plp1 (proteolipid protein (myelin) 1)
- Prickle1 (prickle planar cell polarity protein 1)
- Ptk7 (PTK7 protein tyrosine kinase 7)
- Ptprk (protein tyrosine phosphatase receptor type K)
- Rab24 (RAB24, member RAS oncogene family)
- Ralgapa1 (Ral GTPase activating protein, alpha subunit 1)
- Raph1 (Ras association (RalGDS/AF-6) and pleckstrin homology domains 1)
- Rc3h2 (ring finger and CCCH-type zinc finger domains 2)
- Rmdn1 (regulator of microtubule dynamics 1)
- Rtn3 (reticulon 3)
- Runx1t1 (RUNX1 translocation partner 1)
- Scn2a (sodium channel, voltage-gated, type II, alpha)
- Sdc2 (syndecan 2)
- Sec62 (SEC62 homolog, preprotein translocation)
- Sgip1 (SH3-domain GRB2-like (endophilin) interacting protein 1)
- Shroom2 (shroom family member 2)
- Sik3 (SIK family kinase 3)
- Sir2l1 (SIR2 antiphage like 1)
- Slc32a1 (solute carrier family 32 (GABA vesicular transporter), member 1)
- Smg1 (SMG1 nonsense mediated mRNA decay associated PI3K related kinase)
- Srsf5 (serine and arginine-rich splicing factor 5)
- Ssbp3 (single-stranded DNA binding protein 3)
- Tcf4 (transcription factor 4)
- Tia1 (cytotoxic granule-associated RNA binding protein 1)
- Tmbim6 (transmembrane BAX inhibitor motif containing 6)
- Tmod3 (tropomodulin 3)
- Ttr (transthyretin)
- Ubc (ubiquitin C)
- Ube2h (ubiquitin-conjugating enzyme E2H)
- Ube3c (ubiquitin protein ligase E3C)
- Utrn (utrophin)
- Vmp1 (vacuole membrane protein 1)
- Vtn (vitronectin)
